Organism: Homo sapiens
Source: Harmonizome dataset NIBR DRUG-seq U2OS MoA Box Gene Expression Profiles
Set type: drug perturbation
Association: gene-drug perturbation associations by differential expression of gene following drug perturbation
Measurement: gene expression by RNA-seq

Increased expression (398):
UPP1, MT2A, MT1E, HRNR, TRIB3, SLC3A2, SPRR2D, GLRX, TIMP1, ITM2C, HMGA1, EIF4EBP1, SERF2, SDC4, ATP6V0B, ITGB5, SQSTM1, GDF15, CD63, TGM2, FTH1, SPNS1, SMAGP, PDLIM4, DCDC2C,
RNF145, PHC2, SSR3, ESM1, LAMA1, KRTAP2-3, NUPR1, HERPUD1, ETV4, KRT34, FTL, DDIT3, FOSL1, KISS1, RPLP1, MFSD2B, KRT18, CAMK2N1, CYSTM1, CCN2, HTN1, UBC, SPHK1, TNFRSF12A, MT1X,
VGF, CLTA, TPST1, CTSB, YIF1A, NPC2, KIFC3, TMSB10, CCL3, RPS19BP1, SH2D5, RPL37, OCIAD2, SLC25A37, ATF4, MYCT1, RPL18A, RNASEK, RPL19, GALE, UXT, RPL36, RPL38, NNMT, SCG5,
BLOC1S1, TXNRD2, PFDN2, SLC20A1, COPRS, MT1H, NOP10, RPLP2, TMEM147, GPX4, PEA15, FDPS, GRINA, CIAO2B, CSNK2B, GSTO1, PPP1R15A, C19orf33, DMKN, AUP1, PHLDA2, CARD19, RPL29, MAFF, MPG,
ZNF114, STX3, TM4SF1, SYTL3, HPCAL1, RPL41, LY6E, TMEM258, MRPL13, CLIC1, VAT1, RPS27, RHOF, SAT2, SHC1, TSPO, ITGA3, CST3, EIF1, ZNF593, DNMBP, DHCR7, NDRG1, POLR1D, BEX2,
IMP4, NIBAN2, RPS19, IER2, PXDN, COX6B1, SLC2A3, RPL15, GOLT1A, MICOS13, PPP1R18, PMEPA1, CEBPB, EFHD2, RPS18, FDFT1, MVD, BLVRB, LRRC8A, RACK1, NEDD4L, SSR4, SLC1A5, PRR9, RHOC,
AP1S1, MYDGF, RPL28, TSTD1, DUSP2, MZT2B, SERP1, GADD45A, CLMB, BCL2L1, MUC12, RPL26, AVPI1, HTN3, TXNRD1, RPS21, RPS2, RPL37A, OSBP2, HGS, SCD, EMP1, RPL13A, MFGE8, RPL7A,
SLC6A8, CSTB, VEGFB, LINC02762, SPRR2A, ERCC1, RPL4, DDIT4, EGFL7, MYC, TMBIM6, ZNHIT1, SEC61A1, ASB1, CEBPG, SFTPA2, OAF, S100A11, RHOG, CIB1, DUSP5, LY96, SIPA1L1, AKR1A1, LGALS3,
RPL35A, UBA52, RNF181, MCRIP1, BCL2A1, MAP2K3, TPT1, SDF2L1, SNRPD2, ZYX, FOXD1, OPTN, SH3D19, NSDHL, GNPDA1, SLC43A3, CD44, EPAS1, ZFAND2A, M6PR, IL24, SERPINB8, ETV5, HMOX1, MGST3,
ABTB1, MGLL, DNPEP, AIG1, RGL2, TRIM25, PLK3, GUK1, SIRT2, EXT1, SELENOS, MMAB, COL13A1, PYCR1, CTDNEP1, COX6A1, FAU, TMEM156, RAB7A, RSL24D1, FADS2, INF2, LAMTOR1, RABAC1, MRPL15,
ARC, RELB, NDUFA3, AREG, ATP6V1F, SELENOM, SH3BGRL3, FKBP2, RBCK1, G0S2, SLC52A2, NFKB1, TTC9B, OLAH, DCBLD2, S100A6, CCNJL, MIMS1, BAK1, PLPP5, SOWAHC, CDC42EP2, SLAMF7, PRDX5, EHD1,
TMBIM1, GET3, SAA2, ATG101, NOP16, MAPKAPK3, PLAUR, IER3, TRMT112, PFN1, CMTM7, ATP6V0E1, UFM1, CTSD, PPIB, SOX9, LETM2, DLGAP4, FIBCD1, POU2F2, KLF2, CACNA2D4, FRMD6, MANF, MAP1LC3B,
CORO2B, ARHGEF1, RPS15, ITGA2, DCLK1, RFTN1, PSMB8, FAAP20, CASP4, MMP3, FGF5, SIGLEC15, ISG20, MYL12A, VSTM1, EIF3D, DUSP3, TRIML2, MTLN, MT1B, LEPROT, HRK, NLRP3, UNC13A, KCNH8,
NDUFB7, CXCL8, PTRH2, SNX8, SH2B3, ATP6V0D2, BUD23, TBC1D10C, SERINC3, GRN, CST7, URM1, DPP7, SLC30A3, LURAP1L, EVA1A, CSNK1E, RTL8A, EPHA2, LPXN, TMEM200A, EEF1G, MT1G, UBXN6, RPL35,
ETHE1, RGMB, HEXA, CD59, BAG1, DVL1, MCTP1, CORO1B, UBALD2, TOM1, SP140, HMGA2, PSMG4, AFAP1, CHI3L1, SLC39A13, SMIM29, SESN2, MAF1, PRR7, FRMD4A, COX4I1, PLEKHF1, ALPL, PIEZO1,
MDFI, SLC66A1, TSC22D4, RPL31, MYL12B, GSTP1, HS1BP3, SLC2A1, YWHAB, TOLLIP, PHB2, CSRP1, CDH4, WDR45, ECI1, APRT, IL11, PTGS2, BEST1, LEMD2, ZNRD2, MTMR14, EMP3

Decreased expression (315):
CLPTM1L, EDN2, PDLIM1, TPM1, DHRS2, ID1, RRM2, STMN1, ACTG1, TMSB4X, FSTL1, TMEM37, CPA4, TAGLN, COL1A1, CXCL14, MYL6, CENPM, JPT1, BIRC5, TUBB, THY1, PFDN1, KRT80, MXD3,
CDKN3, PTMA, PCLAF, CCDC80, PDZD2, ANXA8L1, UCP2, XRCC6, SUMO2, MARCKSL1, MAB21L4, ADGRG1, ACKR3, CALM2, LMCD1, MAGED1, POTEF, GPC1, FOXO6, PLCXD1, GLS2, KRT81, YWHAH, HSPB1, CIRBP,
TOP2A, DPYSL3, NPPB, WNT11, FOXS1, VPS72, CSE1L, DDB2, YWHAQ, SDC2, BMP4, MXRA8, TUBB4B, CLIC3, CLU, KTN1, CREB3L1, C1orf198, FDXR, TEDC2, PRDX1, TFDP1, KANK2, WFS1, AKR1B1,
EEF1A2, LRRN1, TK1, AMPH, NDUFS2, TPGS2, PALLD, SYNPO, TCP11L1, HRCT1, NDN, RACGAP1, CSDC2, CLDN4, PIF1, LOXL4, ZXDB, TPX2, ZWINT, TMSB15B, AP2M1, TUBB2B, NDUFAF8, POLA2, XPO1,
NXN, CDKN2C, CRYAB, COL16A1, SPARC, RBP1, NREP, KIF4A, MYL9, ZNF467, TUBG1, FLOT1, IMPA2, SPTAN1, RAB7B, KIF20A, SEPHS1, HAPLN1, LAMA5, ABLIM1, HDGF, HNRNPD, TUBB2A, TGFB2, ELAVL1,
CALM3, DNMT1, SACK1D, SMAD6, RBM3, MICALL2, HNRNPAB, AKIP1, HMGB2, SPAG5, CBX2, LAYN, CRABP2, SERPINH1, PRAME, SPTB, LRRC37B, CCT7, NUDT16L1, PPP1CC, MKI67, MMP24, SRSF9, B4GAT1, CKB,
TGFBI, APLP1, TMEM106C, PSRC1, SAC3D1, ARL6IP1, MELK, PCLO, TIMP3, C1QTNF2, SNRNP25, MRPL30, UBE2C, NOTCH3, APOBEC3B, ANP32E, PGRMC2, CBX1, TRIM6-TRIM34, CS, MCM3, KREMEN2, RAB15, GNB1, RIPOR2,
SYNGR3, AURKA, PDLIM7, CDCA3, NFKBIA, EIF4E2, CKAP4, TNS3, TPI1, MYH10, ALOX5, GSTM4, CENPF, SH3BP4, NEFL, FZD2, VAMP1, HNRNPA2B1, TMEM14A, USP5, RHOBTB3, STARD8, SOX4, RAN, WNT6,
CRTC1, SMARCB1, GPX1, UACA, SIVA1, GINS2, MINDY4, CENPX, CNN1, DCTN2, GTPBP3, TRIM16, CNPY4, SDC1, SERPINB6, TRIM58, ESYT1, ANLN, ATP5F1B, KDM1A, RNF187, POC1A, NAP1L1, ID3, POLR1A,
CDKN2D, CTSV, FOLR2, CA12, LYPD1, KNSTRN, CCNB2, GLO1, FBXO2, MOB3B, STRA6, ANXA10, DCBLD1, SEPTIN6, PARP2, HNRNPA1, RHOU, SEMA3B, SMARCA4, ARHGEF39, TAGLN2, MAPK1IP1L, GADD45B, TMEM9, SRP14,
ATP5PF, RHNO1, FSTL3, ZKSCAN2, C1D, LAPTM4B, KRT75, NCAPD2, ITGAE, USP39, HENMT1, S100A10, LYPD6, GLIPR2, CENPL, RAD21, EIF4G2, ASXL1, BABAM2, HJURP, HUWE1, IRS1, CASTOR1, TUBA4A, MAP1B,
DAG1, ARID1A, TANC2, ZRANB1, EVL, HSD17B4, SKA2, DYNLL1, SRSF2, TMPO, EID1, BUB1B, RUSC1, REXO2, TUBA3C, COX15, SNX5, HMX2, ZMIZ1, TP53I11, DYNLL2, ILF3, GNAZ, PLK2, MMP23B,
GAMT, COTL1, SSBP2, SMPDL3B, RTCB, IQSEC1, KIF23, KPNA2, NDST1, MYH9, ROGDI, CCDC34, PLCE1, MED12, CLSTN1

Gene set: AD-54-FG24_10uM
Dose=10uM, Perhexiline, Carnitine O-Palmitoyltransferase Inhibitors;NOX2 Inhibitors targeting CPT1A, CPT2, CYBB (Novartis, 4746)
Link: https://pubchem.ncbi.nlm.nih.gov/compound/4746
